# CPC014 MCF7 24H-s1176-10.0

Organism: Homo sapiens
Source: Enrichr library LINCS L1000 Chem Pert
Set type: genes differentially expressed after treatment with a drug or compound
Resource: https://clue.io/

Up-regulated or higher (53):
MVB12B, ABCA5, ATRAID, KLHL21, PLXNA1, LAMB4, FBXL6, ADAM17, RBCK1, ASB4, HLTF, FKBP1A, ENDOU, PRPF18, OGFOD1, TMT1A, P2RY2, BGN, FAM149B1, CAPG, HLF, CACNG5, PLEKHH3, IL21R, AKIRIN2-AS1,
CAV2, PLXDC1, PPP2R5D, CAPZA2, CTNNA1, SOX11, DNAJC22, FGF8, CEP192, CREB1, HSPH1, L1CAM, DNAI2, SIKE1, ASGR2, BCLAF1, CALM1, ABCA6, MIA2, ZNF768, ASPN, SLC26A1, ALX3, AP1M2, CTRB2,
CEP68, BHLHE40, NQO2

Down-regulated or lower (54):
ABCG1, ACTB, ADAM5, AGBL2, AKAP13, ALDH18A1, ANKRD2, ANO10, ARHGAP35, ARRB2, ASMT, ATP2A3, ATP9A, CAPN3, CCT7, CD3G, CD7, CDK16, CDS2, CES3, CIB2, CLEC5A, CNOT4, COA3, COPB2,
CUL5, DECR1, DENND3, DHX9, DSP, DUSP3, DYNLL1, ELK4, EXOC2, EXOC7, FBRS, FCAR, FLAD1, GAR1, GPD2, H3-3B, HCG4, IGFBP3, LAGE3, LBR, LRRC41, LSR, MNAT1, MYL9, NET1,
NR1H2, PLS1, RPL39L, TM9SF3
